CPC001 VCAP 6H-sarmentogenin-10.0
Homo sapiens, Enrichr library LINCS L1000 Chem Pert

Set type: genes differentially expressed after treatment with a drug or compound
Resource: https://clue.io/

Up-regulated or higher (14):
ANGPTL2 ARRB2 CIB2 CPS1 CPS1-IT1 DHRS12 DLGAP1 DOK4 MRPL24 NOTCH1 RMC1 WDR26 ZNF862 ZNF91

Down-regulated or lower (40):
RBKS, HUNK, OGT, ID4, REEP4, ENDOU, MEAK7, CTRB2, SMNDC1, WNT7A, ACAA1, CTSE, MYCBP2, SMYD3, JMJD7, AOX1, LYRM1, GNL3L, CAPG, GAPDH, COPZ1, RELB, GOLT1B, CD3E, JAG2,
RFC2, FRMPD4, HMOX1, NPEPL1, RPA1, MFNG, PKLR, IFRD1, ZNF586, WSB2, RREB1, HLA-DRA, ARID4B, PPCDC, BIRC5
